Organism: Homo sapiens
Source: Harmonizome dataset CMAP Signatures of Differentially Expressed Genes for Small Molecules
Set type: small molecule perturbation
Association: gene-small molecule associations by differential expression of gene following small molecule perturbation
Measurement: gene expression by microarray

Increased expression (97):
A2M AASS ABCB6 ACSBG1 AGER AGT ANK3 AZGP1 BRSK2 CA12 CAMP CD52 CD6 CEACAM21 CHRM2 CLDN17 COL8A1 CST1 DAB2 DRD2 DUX4L8 EDDM3B F7 FABP3 FARP1
FBXL7 FGF8 FLJ11292 FRS3 G3BP1 GABRD GNRH1 GRIK5 GSPT1 HDAC7 HOXA10 HOXC13 HPR HTR1B HTR2B HYAL1 ICAM5 IFITM1 IGH IL3RA IRF5 ITGA2B KCNJ5 KIDINS220 KIF1C
KLF3 KRT23 KYNU LBX1 LLGL1 MAPT MEG3 MET MR1 MRC2 NCOR2 NFE2L3 NIPAL3 PAX2 PCLO PEG3 PKD2L2 PKNOX2 PLIN2 PRB1 PRUNE2 RBFOX1 REC8 RGS10 RUNDC3A
SIGLEC6 SLC16A6 SLC35F6 SLCO3A1 SMURF1 SPTLC3 SSX3 ST8SIA3 STEAP4 TACSTD2 TAP2 TBC1D9 TCL6 THPO TRIM14 UGT2B15 UTF1 VEGFC WNT8B WSCD1 ZNF177 ZNF484

Decreased expression (99):
- AGBL5 (AGBL carboxypeptidase 5)
- AP5S1 (adaptor related protein complex 5 subunit sigma 1)
- ARMC7 (armadillo repeat containing 7)
- ARRB1 (arrestin beta 1)
- ATP10D (ATPase phospholipid transporting 10D (putative))
- BAG4 (BAG cochaperone 4)
- BMAL2 (basic helix-loop-helix ARNT like 2)
- BSCL2 (BSCL2 lipid droplet biogenesis associated, seipin)
- C11orf71 (chromosome 11 open reading frame 71)
- C21orf91 (chromosome 21 open reading frame 91)
- C2CD2 (C2 calcium dependent domain containing 2)
- CCDC6 (coiled-coil domain containing 6)
- CDK20 (cyclin dependent kinase 20)
- CDK7 (cyclin dependent kinase 7)
- CEP70 (centrosomal protein 70)
- CHML (CHM like Rab escort protein)
- CHMP6 (charged multivesicular body protein 6)
- CTPS2 (CTP synthase 2)
- CTSL (cathepsin L)
- DNA2 (DNA replication helicase/nuclease 2)
- DOLK (dolichol kinase)
- DTX4 (deltex E3 ubiquitin ligase 4)
- ENO3 (enolase 3)
- ERAP2 (endoplasmic reticulum aminopeptidase 2)
- ETV6 (ETS variant transcription factor 6)
- F8 (coagulation factor VIII)
- FBXL6 (F-box and leucine rich repeat protein 6)
- FKBPL (FKBP prolyl isomerase like)
- GALK1 (galactokinase 1)
- GNB1L (G protein subunit beta 1 like)
- GPR85 (G protein-coupled receptor 85)
- GTF2I (general transcription factor IIi)
- KIFC1 (kinesin family member C1)
- KLHL21 (kelch like family member 21)
- KLHL26 (kelch like family member 26)
- KMT5A (lysine methyltransferase 5A)
- LIN7A (lin-7 cell polarity scaffold A)
- LMNB1 (lamin B1)
- LRP5 (LDL receptor related protein 5)
- LTB (lymphotoxin beta)
- MAP3K2 (mitogen-activated protein kinase kinase kinase 2)
- MBTPS2 (membrane bound transcription factor peptidase, site 2)
- ME3 (malic enzyme 3)
- METTL16 (methyltransferase 16, RNA N6-adenosine)
- MINDY3 (MINDY lysine 48 deubiquitinase 3)
- MYL5 (myosin light chain 5)
- NHEJ1 (non-homologous end joining factor 1)
- NR2C2 (nuclear receptor subfamily 2 group C member 2)
- PARP16 (poly(ADP-ribose) polymerase family member 16)
- PHC1 (polyhomeotic homolog 1)
- PIP5K1C (phosphatidylinositol-4-phosphate 5-kinase type 1 gamma)
- PJA1 (praja ring finger ubiquitin ligase 1)
- PLA2G12A (phospholipase A2 group XIIA)
- PMCH (pro-melanin concentrating hormone)
- POMZP3 (POM121 and ZP3 fusion)
- PRICKLE3 (prickle planar cell polarity protein 3)
- PRMT7 (protein arginine methyltransferase 7)
- PROSER1 (proline and serine rich 1)
- PTCD2 (pentatricopeptide repeat domain 2)
- PUS7L (pseudouridine synthase 7 like)
- PWAR5 (Prader Willi/Angelman region RNA 5)
- RAB3A (RAB3A, member RAS oncogene family)
- RC3H2 (ring finger and CCCH-type domains 2)
- RLIG1 (RNA 5'-phosphate and 3'-OH ligase 1)
- RNF122 (ring finger protein 122)
- RPL23AP7 (ribosomal protein L23a pseudogene 7)
- RPS6KA4 (ribosomal protein S6 kinase A4)
- RPS6KB2 (ribosomal protein S6 kinase B2)
- RTL10 (retrotransposon Gag like 10)
- SCYL2 (SCY1 like pseudokinase 2)
- SEC22A (SEC22 homolog A, vesicle trafficking protein)
- SERINC5 (serine incorporator 5)
- SIDT1 (SID1 transmembrane family member 1)
- SLC35H1 (solute carrier family 35 member H1)
- SLFN12 (schlafen family member 12)
- SPRING1 (SREBF pathway regulator in golgi 1)
- STBD1 (starch binding domain 1)
- STK16 (serine/threonine kinase 16)
- SUGP1 (SURP and G-patch domain containing 1)
- SUPT3H (SPT3 homolog, SAGA and STAGA complex component)
- TCTA (T cell leukemia translocation altered)
- TMEM242 (transmembrane protein 242)
- TMEM53 (transmembrane protein 53)
- TRPV6 (transient receptor potential cation channel subfamily V member 6)
- TWF2 (twinfilin actin binding protein 2)
- TXLNG (taxilin gamma)
- UNC119 (unc-119 lipid binding chaperone)
- UNC93B1 (unc-93B1 regulator of TLR signaling)
- URM1 (ubiquitin related modifier 1)
- USP5 (ubiquitin specific peptidase 5)
- ZBTB24 (zinc finger and BTB domain containing 24)
- ZDHHC14 (zDHHC palmitoyltransferase 14)
- ZMAT5 (zinc finger matrin-type 5)
- ZNF232 (zinc finger protein 232)
- ZNF668 (zinc finger protein 668)
- ZNF675 (zinc finger protein 675)
- ZNF74 (zinc finger protein 74)
- ZNF76 (zinc finger protein 76)
- ZNHIT2 (zinc finger HIT-type containing 2)

Set: sulfadimidine-2560
